Organism: Mus musculus (genes given as human orthologs)
Source: ChEA3 benchmark signatures
Content: genes that go up after a single transcription factor is knocked out, knocked down or overexpressed (GEO study)

Genes (234):
KCTD12, TMEM119, SCX, DYNLL1, SLC15A2, SPRR2F, TRAK1, CFD, ITM2C, JCHAIN, ZFAND6, RPL6, EWSR1, RPLP0, NUMA1, RPL41, HNRNPM, SMNDC1, ITM2B, GJB2, PSMD3, COX7A2L, MYH14, HSP90AB1, REV3L,
FKBP4, PLTP, DAP, COG6, RRBP1, ID1, GBP7, HNRNPH3, RPS11, SCARB1, LIMA1, FAM107B, ASAH1, FN1, HES1, H2AZ2, SDHD, NR1D2, TGIF2, LBP, ADD1, CSNK1G2, RPS27A, RPS26, IGKC,
CUEDC1, PDXK, PTPRS, CDH16, FASN, SERPINE2, IGKJ1, GDF10, KRT12, PTCH1, RPL27A, CCND1, RPL37, ITGB4, RIN2, FCGRT, PKP4, PPP2R2B, PNRC2, WDR6, EEF2, MARCKS, PDGFA, SLC25A19, H2AC6,
JAK2, MCAM, KRTAP5-1, TMEM176B, H2AC16, ATP5IF1, COA3, LDHA, DBNDD2, ALAD, ARF5, TGIF1, LAPTM4A, GAS5, S100A11, THY1, GAA, NISCH, OGT, PLAC8, PPP2R5A, HMGN1, ARMC10, ARPC5, TUBA8,
THBS1, RPS17, NEDD4, SMPDL3A, NCOR2, YBX1, TSPAN8, GPR12, IGDCC3, IGK, EYA2, ANXA5, CXCL12, IL10RB, PTPN13, SOX7, C12orf57, HMGCS1, TGFBI, TACSTD2, EHMT2, COL7A1, FXYD3, TRIM25, PTPRF,
PABPC1, TMEM123, SLC6A6, EFNB2, NPM1, IFITM3, RPS2, HSPA8, XIST, CYB5R3, PAPSS1, CYB5B, IGFBP4, BTG1, THRSP, RPS23, CD81, SHISA5, TMOD3, MYADM, LLGL2, CLK1, CXCL14, FAM171A1, RALBP1,
PRR13, ELF3, APCDD1, FMO1, IGFBP6, RPS4X, EEF1A1, HMGA2, H2BC4, PRSS23, EFS, APP, GDPD3, HSPH1, PLAT, COL4A2, ABCC3, EEF1D, DBP, SLC3A2, H2AZ1, RPL37A, HTRA1, MUC1, PLS3,
KRT19, DDAH2, IGSF10, ANPEP, HPGD, COL6A2, CALB1, KRT18, WDR81, COX6C, PTPRR, NREP, RPL7A, GRB7, COL1A2, DSP, ZFP36L1, BLNK, BSG, NR1I4, RAB20, F3, PRNP, PHPT1, KRT8,
PSAT1, RACK1, RPLP1, TKT, MSX2, LSP1, LY6E, CHCHD10, YPEL3, AGRN, CYP2E1, ANAPC5, RPL19, ISLR, ATP11A, EMP1, UBE2G1, RPL8, CTNNB1, LUM, SLC27A1, CD24, ARL4C, COL6A1, CYFIP1,
CFH, SREBF1, TMEM131, RAMP3, CFL1, ID2, TNK2, LPL, RPS7

Experiment: PGR KO MOUSE GSE39920 CREEDSID GENE 3079 UP
